MGS1268 Murine heart age27wk v age16wk GSE41807
Mus musculus, Enrichr library SysMyo Muscle Gene Sets

Study: GSE41807
Set type: genes differentially expressed in disease samples or models against controls
Resource: http://sys-myo.rhcloud.com/

Down-regulated or lower (11):
Csrp2, Gnai1, Gramd1b, Hsbp1l1, Igfbp3, Malat1, Nrep, Pirt, Rgs2, Slc38a1, Tent5a
